# CPC010 MCF7 6H-homoharringtonine-10.0

Organism: Homo sapiens
Source: Enrichr library LINCS L1000 Chem Pert
Set type: genes differentially expressed after treatment with a drug or compound
Resource: https://clue.io/

Up-regulated or higher (85):
EIF1AX, FOXG1, PODNL1, ARID5B, ATXN10, H2BC4, FAM234B, ARL2BP, G6PC2, MTMR7, FUT8, VPS26C, HDAC6, CCND2, NBR1, NRG1, FGA, SYK, ABHD2, CYP2A7, PTMA, LINC00472, PNP, H2BC21, QTGAL,
RAD50, PTPRF, ADO, CBFA2T2, SNHG20, ADAMTS7, PRY, OPCML, ABCE1, DR1, CPS1-IT1, CD40, IL16, BMP15, DHRS7, PRCP, UTP14A, ART1, NFX1, TSR3, AMBN, KHDRBS3, C11orf71, CDC20, CPS1,
MEIS3P1, CCDC59, CERS4, UTP25, COPZ2, ANAPC5, CEP104, ZNF821, DCUN1D4, ZNF91, FMO2, ANGPT2, TAF1A, RHOV, XBP1, C1orf116, IFNA2, KAT7, ADCYAP1, DDX60, GNG5, ELF5, CDK10, ARHGAP35, EI24,
LAP3, BRAP, NOX4, CALU, ARID1A, ODR4, CHD8, HOMER2, RAB3GAP2, ANKRD10

Down-regulated or lower (59):
ABR, ADRB2, AFF1, AHNAK, ARPC2, ASGR1, ATP6V0A1, ATP8B4, BAD, BATF, CA12, CD3G, CDK4, CEP170, CNOT4, COL4A3, COPB2, CPOX, CTSD, DNAI2, DOCK6, DPYD, DSG2, DUSP4, EZR,
FXYD7, GABRR2, GJD2, GRB10, HNRNPH2, HOXD10, HS6ST1, HSD17B12, IDH3A, IL22RA1, ITCH, LOC1720, MELK, NALF2, NAXD, NEU2, NOTCH1, NT5DC2, NUP93, P2RY14, P2RY2, PDE4DIP, PPP2R5D, PRB1, RBCK1,
RFX5, RNMT, TANC2, TFDP1, TUBB6, ZNF783, ZNHIT2, ZNHIT3, ZNHIT6
